# BRD-K15280583

Organism: Homo sapiens
Source: Harmonizome dataset LINCS L1000 CMAP Chemical Perturbation Consensus Signatures
Set type: small molecule perturbation
Association: gene-small molecule associations by differential expression of gene following small molecule perturbation
Measurement: gene expression by L1000 assay

Increased expression (191):
IGFBP2, SERTAD3, ABCF3, SLC25A20, TMEM9B, TUBA3D, PPIG, BLCAP, EIF4A3, ATP6V0E1, YKT6, USP39, LAGE3, OLFM1, LRRC36, CHIA, LSAMP, DPF1, ELANE, SLC25A28, NAGK, KLHL11, HSDL2, AQP1, NSG1,
ATP6AP1, LIG1, PCDHGA9, GPRIN2, TNNI3, VPS26A, ALDH9A1, ATOSB, PSMD13, ASB4, EIF4EBP2, LMAN2, NCOA4, PGR, ATP6V0D1, MGAT1, KLHL25, NRBP1, CFD, DCXR, KATNA1, CLEC10A, CA3, MT1M, GNAI2,
RETSAT, RAB5IF, ARF5, APMAP, ZNF451, FYCO1, NDUFS3, GTF2E1, CUL4B, CTR9, RNF114, NOSIP, SOX17, RFWD3, CIDEA, RPA2, OAZ2, SLC2A8, COASY, TFPT, PCSK1N, CEP131, TNXB, WDR62, FBXO9,
MNMIP1, RBM15, NSF, ESPL1, SELENOP, WNT4, ZNF671, LINC00623, RETREG3, RHOG, ILRUN, H1-2, ANKHD1, CEACAM1, SERPINA3, PSMC4, TMED9, PRSS50, RUNDC3A, DCTN5, NPLOC4, STARD7, ELMO2, CYP4F12, ENDOU,
CCL2, ABCD1, MYBL2, IL1R1, ILK, WIF1, ACOT7, ICA1, GLO1, RNASET2, PRR13, IL16, FLRT1, WDR41, MICB, SPAG5, BCAP31, SLCO5A1, UBFD1, PTGDS, RNASE1, SSTR4, GFI1, LGMN, TRIM26,
TMEM70, CITED1, NDUFB11, VAMP3, ZDHHC14, ADIPOR1, TST, LRCH4, ABHD5, PSMC1, ASCC2, KDM4A, KLHL7, MSX1, OSBPL11, KIFC1, ILKAP, MRPL18, KIAA0232, MASP1, ATP6V0B, SACM1L, CALM3, SRPX, HCCS,
CCL8, SS18L2, CASP3, MYD88, NHERF1, CALCOCO2, BCORL1, TBPL1, AUP1, VKORC1, TMCO1, SLC35A1, SCARB1, MAX, ICAM5, EPHX1, GRIA1, DNAJC8, OTUB2, GP9, SNF8, F13A1, GRIK2, DPT, SLC30A1,
FIP1L1, STMN1, ICMT, SLC6A2, RAB11FIP1, HGD, SEC61A1, DGKG, DHX8, VAMP5, COG4, CKMT2, LCMT1, PPP2R5A, CRYM, GAGE1

Decreased expression (206):
AKT3 SLC25A13 FANCL SYNJ2 UGGT2 TLE1 CASD1 DET1 SIGLEC15 HES1 SYDE1 PDLIM4 TGFB1I1 REXO2 BBIP1 BASP1 RBFOX2 RGS5 YARS2 PLK2 CCND1 ATP11B DDX47 RPH3A PPP2R5E
POLR3E JRKL MLH3 TRIOBP ERC1 IFT38 CTBP1 IVD INTS3 MPG CST1 ZNF692 ACOX2 SMAD3 SAMD4A SCARF1 CHRM3 INTS13 SULT1E1 ADGRE2 SLC25A37 RSL1D1 SATB1 ZNF202 HDGFL3
FAIM PUS7 RNF220 UPF3A TUBGCP3 GABRG2 ZMIZ1 SUPT3H CHST7 MLLT11 TLE5 ZC3H7A ACP6 KRT38 AGAP1 SPRED2 CEP83 KCNJ8 ADORA2B TMEM184B KRAS FSTL1 GTF2IRD1 TLK2 H1-0
SNRPE FGFBP1 DYNC2I1 PTPRD EIF2D MARCKS KCTD3 MYH9 TRIM29 MACF1 LOXL2 OLFML2A ERGIC3 MXRA8 B9D1 ZBTB38 THAP11 GSAP CST4 PTER ZNF135 DPAGT1 GCFC2 LILRA2 LINC00115
FN1 USP25 ABLIM1 ADAM10 CYP24A1 ZZZ3 MZB1 LAS1L HTN3 EWSR1 RAI14 CFAP74 MSH3 TMEM260 THNSL1 PYCR1 RBM41 SINHCAF NDE1 ACTR3B DNM1L AGPAT5 GLRB UBXN2B CD84
RPL26 CDH6 WNT8B GNL3 TIMP3 DALRD3 PFAS SULF1 ESRRG NBEA LYRM4 GNE MRPL3 ITGAX NR1D2 FKBP11 KCNJ2 REL TXNDC15 RASA1 PDE4D DACH1 RCBTB2 JCAD OAT
LAMC1 ZNF91 ARAP3 ADGRE5 ADSL DSG2 AGR2 SHLD2 TNFSF12 AXL MTMR2 BTBD2 ITFG1 IFT140 ZNF93 QTGAL PLXDC1 IGF1R NUBPL DELE1 JCHAIN SIRPB1 HTN1 RIC3 OSBPL10
ZNF512B TTC27 RTN4 SMYD2 GGA1 TCEAL9 ERG DYNC1LI2 PHLDA1 ARHGDIB MLLT10 ADGRF5 PTGDR2 MTA1 PRR16 LHPP SHFL SPRR1B GALNT6 MRPS27 SVIL TIMM13 GTF2F2 MELK CREB3L1
PAM16 CRIM1 MYC CSNK1E CAMKK2 LILRA1
